Organism: Homo sapiens
Source: Harmonizome dataset Tahoe Therapeutics Tahoe 100M Perturbation Atlas
Set type: drug perturbation
Association: gene-drug perturbation associations by differential expression of gene following drug perturbation
Measurement: gene expression by RNA-seq

Increased expression (100):
EEF2, HSP90AB1, RPL3, SLC2A1, ITPRID2, FAT1, LMO7, LAMC2, PDE4B, P4HA1, KMT2C, GPRC5A, NUP58, HSPA8, PPP2R2A, RNF43, HILPDA, ERO1A, TOP1, AREG, PPFIBP1, RUNX2, NCEH1, NDRG1, KDM6A,
DSCAM, TSC22D2, PHLDA1, FAR1, SREK1, ANXA11, EPHA2, FHIP1A, MGAT5, EIF4A2, EREG, EEF1A1, NCKAP1, WAC, NR4A1, TFG, EWSR1, ESRP1, RANBP9, HNRNPDL, DIAPH1, PFKP, PUM1, RALA, TM9SF3,
SLMAP, SLTM, RAB6A, TXNIP, BIRC3, ZMYM2, CCNL1, FLNA, YTHDC1, EZR, DSPP, COPA, SPAG9, LDHA, BTAF1, UBA6, RBM39, RNF145, DHX15, SEMA3B, UBC, MPZL3, RAB18, ZFAND3, POLR2B,
USP9X, CLTC, NFKBIA, TNFRSF10B, PALS2, GSK3B, FXR1, EIF4B, CHD1, TFRC, EIF4G1, PTPN12, ANLN, MAP3K2, DDIT4, HIVEP2, CORO1C, ARRDC3, MATR3, CPOX, ECT2, NPEPPS, DYRK1A, INSIG2, AXIN2

Decreased expression (100):
- PTMA (prothymosin alpha)
- RPS6 (ribosomal protein S6)
- TPT1 (tumor protein, translationally-controlled 1)
- HMGA2 (high mobility group AT-hook 2)
- TMSB10 (thymosin beta 10)
- RPL35A (ribosomal protein L35a)
- ACTG1 (actin gamma 1)
- IER3 (immediate early response 3)
- IMMP2L (inner mitochondrial membrane peptidase subunit 2)
- HSP90AA1 (heat shock protein 90 alpha family class A member 1)
- RPLP1 (ribosomal protein lateral stalk subunit P1)
- RPS8 (ribosomal protein S8)
- RPL34 (ribosomal protein L34)
- FHIT (fragile histidine triad diadenosine triphosphatase)
- RPS19 (ribosomal protein S19)
- CUX1 (cut like homeobox 1)
- RPS24 (ribosomal protein S24)
- RAD51B (RAD51 paralog B)
- RPL36 (ribosomal protein L36)
- RPS29 (ribosomal protein S29)
- RPL19 (ribosomal protein L19)
- RPL5 (ribosomal protein L5)
- RPL26 (ribosomal protein L26)
- RPS25 (ribosomal protein S25)
- S100A6 (S100 calcium binding protein A6)
- EXOC4 (exocyst complex component 4)
- RPL12 (ribosomal protein L12)
- RPLP0 (ribosomal protein lateral stalk subunit P0)
- RPS3 (ribosomal protein S3)
- VTI1A (vesicle transport through interaction with t-SNAREs 1A)
- EMP1 (epithelial membrane protein 1)
- RPL31 (ribosomal protein L31)
- RPL23 (ribosomal protein L23)
- CD55 (CD55 molecule (Cromer blood group))
- RPLP2 (ribosomal protein lateral stalk subunit P2)
- CCSER1 (coiled-coil serine rich protein 1)
- S100A10 (S100 calcium binding protein A10)
- RPL35 (ribosomal protein L35)
- LAMA4 (laminin subunit alpha 4)
- GPHN (gephyrin)
- HSP90B1 (heat shock protein 90 beta family member 1)
- HSPD1 (heat shock protein family D (Hsp60) member 1)
- GAPDH (glyceraldehyde-3-phosphate dehydrogenase)
- RPS17 (ribosomal protein S17)
- RPS27A (ribosomal protein S27a)
- HNRNPA2B1 (heterogeneous nuclear ribonucleoprotein A2/B1)
- RCOR1 (REST corepressor 1)
- GPC5 (glypican 5)
- RPL37A (ribosomal protein L37a)
- CDK13 (cyclin dependent kinase 13)
- FRAS1 (Fraser extracellular matrix complex subunit 1)
- RPL9 (ribosomal protein L9)
- RPS14 (ribosomal protein S14)
- EHBP1 (EH domain binding protein 1)
- RPS15 (ribosomal protein S15)
- RPS16 (ribosomal protein S16)
- TAS2R14 (taste 2 receptor member 14)
- CMIP (c-Maf inducing protein)
- PHF14 (PHD finger protein 14)
- RSL1D1 (ribosomal L1 domain containing 1)
- RPS28 (ribosomal protein S28)
- SKAP1 (src kinase associated phosphoprotein 1)
- SMYD3 (SET and MYND domain containing 3)
- RPL18 (ribosomal protein L18)
- RPS4X (ribosomal protein S4 X-linked)
- RPS12 (ribosomal protein S12)
- CALM1 (calmodulin 1)
- NAALADL2 (N-acetylated alpha-linked acidic dipeptidase like 2)
- ANK3 (ankyrin 3)
- HSPA5 (heat shock protein family A (Hsp70) member 5)
- MTHFD1L (methylenetetrahydrofolate dehydrogenase (NADP+ dependent) 1 like)
- RPL11 (ribosomal protein L11)
- RPS21 (ribosomal protein S21)
- ANXA2 (annexin A2)
- RPL13A (ribosomal protein L13a)
- TENM3 (teneurin transmembrane protein 3)
- RPS13 (ribosomal protein S13)
- HDAC2 (histone deacetylase 2)
- DIAPH2 (diaphanous related formin 2)
- SERINC5 (serine incorporator 5)
- RPL28 (ribosomal protein L28)
- SCD (stearoyl-CoA desaturase)
- RPL17-C18orf32 (RPL17-C18orf32 readthrough)
- RPS23 (ribosomal protein S23)
- HERC4 (HECT and RLD domain containing E3 ubiquitin protein ligase 4)
- EGR1 (early growth response 1)
- RPL38 (ribosomal protein L38)
- BPTF (bromodomain PHD finger transcription factor)
- EIF5B (eukaryotic translation initiation factor 5B)
- RPL7A (ribosomal protein L7a)
- RPL32 (ribosomal protein L32)
- FAF1 (Fas associated factor 1)
- RTN3 (reticulon 3)
- EIF4G3 (eukaryotic translation initiation factor 4 gamma 3)
- MAML3 (mastermind like transcriptional coactivator 3)
- RABGAP1L (RAB GTPase activating protein 1 like)
- BICD1 (BICD cargo adaptor 1)
- RPS5 (ribosomal protein S5)
- TBC1D5 (TBC1 domain family member 5)
- FTL (ferritin light chain)

Gene set: Imiquimod (hydrochloride)_SW48
Imiquimod (hydrochloride) perturbation in SW48 cell line (Tahoe Therapeutics)
